AE-09-SG21_0.01uM
Homo sapiens, Harmonizome dataset NIBR DRUG-seq U2OS MoA Box Gene Expression Profiles

Dose=0.01uM, Tarenflurbil, Antiamyloidogenic Agents;NF-kappaB (NFKB) Modulators;gamma-Secretase Inhibitors targeting PTGS1, PTGS2, APP (Novartis, 92337)

Link: https://pubchem.ncbi.nlm.nih.gov/compound/92337
Set type: drug perturbation
Association: gene-drug perturbation associations by differential expression of gene following drug perturbation
Measurement: gene expression by RNA-seq

Decreased expression (5):
NRSN2, COX6A1, PPAN-P2RY11, NOTCH3, USP35
